Organism: Homo sapiens
Source: Harmonizome dataset LINCS L1000 CMAP CRISPR Knockout Consensus Signatures
Set type: gene perturbation
Association: gene-gene associations by differential expression of gene A following perturbation of gene B
Measurement: gene expression by L1000 assay

Increased expression (250):
DNAJA3, TMT1A, NR2F1, SIRT3, STK10, NTRK2, OXA1L, GPC3, KRT23, LPAR1, FGFR3, COL4A5, DHRS2, PRKCZ, IGF2BP3, PTCH1, KRT17, SFRP1, ITGA6, ITPRID2, FBLN1, BICC1, APOBEC3B, FN1, NR2F2,
LUM, REEP1, SORL1, NXN, PCNA, MTCL1, SLPI, PIP, COL6A3, CILP, LAMP5, TNS3, XIC, TBC1D9B, COL5A1, NPTX1, VTCN1, NACC2, COL9A3, LAMB1, PDGFD, PIGB, TXNDC9, LYZ, DUSP3,
ACD, PCLAF, DEPTOR, RIN2, CXCL9, RAD23B, ADCY9, PLXNC1, TFAP2C, DDX21, PRPF4, RFX5, ARID4A, DIO2, MET, VCL, TIMP1, PGD, PRRG1, AKR1C2, RHOBTB3, PUDP, IGFBP4, COL1A2, SEC14L1,
GOLGA8A, PLAAT4, COL11A1, AKR1C1, G6PD, KAZN, GPM6B, COL6A1, SERPINA1, TGFBR2, PLK1, MANSC1, SNX7, DLK1, NFIB, NSDHL, FAM120A, DKK1, UPK1B, CRTC3, CERK, PLAAT3, SLC35E2B, DPP8, GATM,
MMD, SGK1, CHST1, GLDC, DCUN1D4, LIMS1, AASDHPPT, APOD, MPZL2, SMARCA1, LAMC1, CCP110, SLC20A1, SRGN, PON2, CHSY1, IL6ST, C1GALT1C1, ABCC1, SLC38A1, CBFB, TMEM165, PRKAR2A, TM4SF1, BICD2,
BTBD3, TPP1, ATMIN, FXYD5, PHACTR2, BDNF, NAA40, CRIP2, PPARG, LAPTM4B, SMC1A, ZNF189, CDS1, TSEN2, MELK, LRRC17, C3, VPS35, RPS6KA5, TMED5, IKBKE, COL5A2, XPO7, LGALS1, STC2,
CDC7, PLPP2, RMI1, ENPP1, FOXC1, AKR1C3, SDC1, KCNJ15, HOXC6, PANK2, A2M, PSPH, FGFR2, NNMT, RCN2, LIMCH1, NUP210, LOXL2, LONP2, MMP11, COL3A1, ANPEP, ZFP36L1, S100B, PLAT,
ZNF512B, TECPR2, RGS1, NTM, DNMT1, COL4A6, TPD52, KCNJ16, WNT5A, TNNI2, NRGN, RDX, LTF, POLE3, ARHGDIB, EOLA1, PLS3, SPATS2L, PDGFRL, BRD3, SRPRA, PDZK1, TRPS1, PCSK6, LIMA1,
ABCD3, PTPN3, UBL4A, COPS7A, COL2A1, SMARCA2, TBL1X, PPIF, ARMCX3, ATP6V0E1, STARD13, VCAN, CHST12, CETN2, NPY1R, BCAS1, LRIF1, APEX1, COL4A2, MAGEA3, BIRC2, LAMA5, RAB20, CASP4, HCRTR1,
NCALD, WIPF1, MTCH2, PEG3, SOBP, ADGRG6, MICAL2, ALCAM, KIAA0513, CNN2, MFAP3L, RAB14, ADK, MMP2, TIMM17B, FKBP14, ERBB2, FEZ1, IRF4, MMP7, NOTCH2NLA, NKX2-2, NONO, CPB1, NCBP1

Decreased expression (250):
RPS4Y1, EIF1AY, IFI27, IRS2, KDM5D, KLK11, YBX3, BAMBI, BEX4, SERPINB2, IGFBP2, GPX3, TMEM176B, TMSB15A, BTG1, TUBB2A, DDX3Y, UCHL1, LGALS4, CCL20, KLF4, AOC1, ATF3, CEACAM5, SINHCAF,
TFF1, TSPAN8, DERA, HSPB8, KLF6, SNCA, CANT1, SLC4A4, E2F2, TAGLN2, CXCL3, EFNB2, NDRG1, IVNS1ABP, AHNAK2, CD55, BMP2, ODC1, AAMDC, GAB2, RPP38, TMEM176A, PPP1R15A, GRB7, PODXL,
PWP1, JUNB, PRUNE2, HMGCS1, TMPRSS2, UBE2L6, CPE, HSPA2, ACKR3, CA12, MME, HSPB1, ENPP2, DDAH2, PI3, RETREG1, RHCG, USP9Y, TP53I3, S100A14, CXCL1, TLK2, H2AC25, RAB25, C14orf132,
CSRP2, NUPR1, CLDN7, TARBP1, SELENBP1, DSP, KLF2, FZD5, NOP53, DNAJB2, IER5, MUC2, NOTCH3, TARP, GADD45A, NDUFA3, SELE, GLUL, KLF11, CD1E, EMX2, MAFF, PSAP, KLK3, NFIL3,
MEN1, UBE2S, BLTP2, HAS2, ACP3, CXCL2, CITED2, COCH, EGR3, TFDP2, IFRD2, S100A10, CA2, GSTZ1, GATA6, FOSL2, OLFML3, THAP12, CXADR, COG2, USP18, TUBB2B, NR1H2, REX1BD, RGCC,
CDH17, PCOLCE2, KLK2, TUBA1A, LCP1, PTPRK, LCK, ROBO1, CRABP2, DNAJB1, TOX, REG3A, DYRK3, GCH1, LBH, GRWD1, CEACAM6, EDN1, HSD11B2, CYFIP2, GSTT1, ENPEP, CALB1, DPYSL2, CYP3A5,
TFF3, GADD45B, NUDT4, NINL, HERC5, ZNF394, CENPE, NPIPB3, SNRPF, ANGPTL4, TCIM, GDPD5, ANGPT2, GADD45G, NDUFB7, RUBCNL, PPM1D, RHOB, SELENOW, HERC6, EPS8L1, DPP4, PPP1R3C, RAMP1, COG7,
H1-2, NRCAM, LDLR, GUK1, SIK1, RAPGEF2, SERPINB4, NEDD9, RPS5, ARG2, SULT1C2, SST, PMEL, PHB1, BCHE, MYO1B, CCDC59, ARMCX1, CD99, SRSF5, LSM7, KBTBD11, TFPT, KCTD12, MSMO1,
PITX3, TTTY15, RPL36, GPATCH8, P3H2, CST1, RND3, CD1B, ZNF473, BCL2A1, PINLYP, PNMA2, MAGEH1, ZNF165, VWF, PRMT1, FRMD4B, MOAP1, TES, ARHGEF10, RAD23A, CXCL5, TNNT1, LAMP3, ZNF426,
HIVEP1, PLVAP, SLCO2A1, STK38L, DDIT3, FUT3, CD3D, ZFP36L2, MT1M, CYB5A, BMP7, PIN1, PRKCD, FNBP1L, MVP, WFDC2, SLC16A1, RPL29, TCN1, TMEM185B, TXNL4B, GARS1, FIS1, APOLD1, KLK8

Gene set: FCMR
Fc fragment of IgM receptor. Fc receptors specifically bind to the Fc region of immunoglobulins (Igs) to mediate the unique functions of each Ig class. FAIM3 encodes an Fc receptor for IgM (see MIM 147020) (Kubagawa et al., 2009 [PubMed 19858324]; Shima et al., 2010 [PubMed 20042454]).[supplied by OMIM, Jul 2010] (NCBI Entrez Gene Database, 9214)
Link: https://ncbi.nlm.nih.gov/gene/9214
